ACE2
Homo sapiens, Harmonizome dataset LINCS L1000 CMAP CRISPR Knockout Consensus Signatures

angiotensin I converting enzyme 2. The protein encoded by this gene belongs to the angiotensin-converting enzyme family of dipeptidyl carboxydipeptidases and has considerable homology to human angiotensin 1 converting enzyme. This secreted protein catalyzes the cleavage of angiotensin I into angiotensin 1-9, and angiotensin II into the vasodilator angiotensin 1-7. The organ- and cell-specific expression of this gene suggests that it may play a role in the regulation of cardiovascular and renal function, as well as fertility. In addition, the encoded protein is a functional receptor for the spike glycoprotein of the human coronaviruses SARS and HCoV-NL63. [provided by RefSeq, Jul 2008] (NCBI Entrez Gene Database, 59272)

Link: https://ncbi.nlm.nih.gov/gene/59272
Set type: gene perturbation
Association: gene-gene associations by differential expression of gene A following perturbation of gene B
Measurement: gene expression by L1000 assay

Increased expression (250):
RPS4Y1, PROM1, RARRES1, EIF1AY, KDM5D, SFRP1, SPARC, C7, SRPX, G0S2, MEF2C, LOXL1, NEBL, DDX3Y, ACTA2, NR2F1, TPM2, XPO7, PTK2, CLDN10, BHLHE41, NSDHL, LIG1, SPINT2, CYBA,
FOXC1, PRKAR2B, FHOD3, SORL1, COLEC11, EHD3, PSCA, MSMB, ZNF185, GAS1, GALNT12, TBC1D31, BGN, HMGA1, GSTP1, ATP2A2, CLEC11A, TNS1, FBP1, HAUS7, PIN1, SLC1A1, FBXO21, KRT7, ALDH1A3,
FHL1, SRC, IGFBP5, TBC1D4, PRKCA, KRT19, SERPINE2, DCXR, ABHD10, CXCL12, NTRK2, MYB, COPS7A, RTN3, PDE4B, BLTP2, YBX3, CXCL9, TSPAN7, KLK11, CCNF, MYBL1, DENND3, HS3ST1, ACAT1,
LMO2, ADD3, RFC5, FERMT1, ALDH5A1, PBX1, GPD1L, TUBA1A, POLG2, SYNE2, CCDC85B, SMARCA2, IMPDH2, CDC42EP3, MAL, PSAP, CRYBG1, LTF, KIF18A, EIF4B, ATF4, NT5DC2, PRMT1, GNAQ, XPNPEP1,
LTA4H, ALDH3B1, DMTF1, DGKZ, HMGB1, NRN1, DHRS3, EFHD1, COL1A2, SNCA, CTBP2, CCL5, OGN, MACIR, PRRC2B, PKP4, ACOT7, NOL3, IGLL1, SCD, LTBP2, MUC5AC, USP9Y, NFIB, CSRP3,
S100P, TLE1, SOX10, DLD, DVL3, HSD11B1, KIF15, PCYOX1L, NUP85, BDNF, QPCT, SLC7A1, H1-10, CD81, TEX2, RCAN1, PYGB, GPX1, PDZRN3, KRT15, CYP4F3, SLF2, NOP53, ALAD, E2F8,
PTN, IRAK1, MACROD1, TSPYL5, BAHCC1, DCPS, MKI67, DENND2D, MME, PCLO, PADI2, CCP110, CRISPLD2, PGM3, FABP7, HAMP, EEF1D, MFF, DSCC1, PEBP1, GPI, TIMP1, HNRNPA3, ZNF423, SCRIB,
DZIP1, PGAP4, CD82, TYRO3, KCNJ16, BACE2, IDH2, LAT2, CAB39, NME4, FGFR3, LZTFL1, HLTF, BDH1, SACS, TBCB, GUCY2C, PUF60, ACO1, AKT3, POLR2I, MLF1, BLNK, SYNM, UBE2S,
MPHOSPH9, SRSF6, MSN, GABRP, KCTD12, CEP15, NF2, ICMT, TMEM243, GGA1, SUSD4, DNTT, ITM2A, UPF3B, PSMC5, GALNT14, MPO, OLFM4, CCL19, METRN, RBBP4, MZB1, TTTY15, ATP6AP1, DLG3,
CETN2, LGALS3, DES, CCN2, UBE2J1, CMAS, KRT13, VTCN1, COBL, CFD, PIPOX, GTF3A, SMARCD2, MGP, VNN1, APPL1, OGDHL, UBE2L3, TFF1, IGF1, AEBP1, DDX10, GRAMD1B, SIM2, ERP29

Decreased expression (250):
SELENOP, XIC, ISG15, IFI44L, MX1, IFI27, IFIT1, IFI44, ANKRD10, BEX3, MX2, EGR3, C4BPA, TXNDC9, HERC6, RNASE1, HNMT, GJA1, PON3, CXCL14, CFI, IFI6, NID1, ELOVL5, SERPINI1,
IFIT3, F2RL1, MSX1, CLEC2B, CXCL8, ADM, TUBB2A, SSX1, AKR1C3, SPON2, TNFSF10, RAB9A, NEDD9, LSM5, HSPA1A, FIS1, GRIA2, FGB, MIR22HG, PHACTR2, RGS16, CLEC3B, TBX2, NDFIP1, LAPTM4B,
SDC2, ARPP19, CD55, CDC42, ZNF395, STK17A, CADM1, DNAJA3, IFITM1, TAC1, PERP, MAN2A1, RHOB, GUCY1A1, PXDC1, GEM, RSAD2, OASL, CP, SMPDL3A, XAF1, RCAN2, DDX60, LITAF, OSBPL10,
FGG, HSPA6, PLIN2, PDCD10, TENT5A, TSC22D2, AKR1C1, SV2C, SNAI2, PCDH17, BST2, DYNLL1, CXCL10, MCL1, PPIC, EMP1, OAS2, RRAGC, ISG20, IRF9, IL32, SFN, LAMTOR3, JUNB, AGT,
FOLR1, H2BC12, TRIB3, PLA2G2A, LMO3, GULP1, GTF2H2B, PTPRG, PPBP, APOB, PFDN4, VAMP8, SPINK1, PRDX2, ARSL, ATF3, S100A10, EIF1AX, HSPA2, DUSP14, EGR2, TIMP3, FMO5, ENAH, ZNF281,
ELL2, PDGFD, PEG10, LEF1, ABHD3, CASP10, SLC30A1, AKR1B10, OLFML2A, GADD45A, SPRY1, H2BC9, ZNF721, TMEM126B, CASP1, CRABP1, LY96, GALNT1, YTHDF2, TGFBI, DPP4, C4BPB, SGCB, YAP1, ANXA4,
TBCA, GPR88, APOA1, APOH, SOWAHC, GCNT3, KLF9, NOTCH2NLA, GPR37, CDKN1A, REG3A, ROBO1, ORMDL2, AKR1C2, CHPF2, PLEKHM1, AREG, IL18, CPA3, ADH5, NEU1, ERBIN, SLC2A6, HPGD, FGA,
STK26, MAPK6, SFTPA2, COX7A2, H1-2, TMEM140, TAGLN2, KDM6A, LIMS1, ZC3HAV1, FRS2, ATP5MG, TRAPPC3, SPTSSA, TNFRSF12A, EFNA1, CCR7, DSP, ZNF160, NOP10, BTG3, MEOX2, NPC1, GPRC5A, HSPB8,
MERTK, ETFA, PARP12, ARID4B, SCARB2, ATP8B1, PMAIP1, NR4A1, ADGRF5, ARPC5, PRSS23, MAF, CHST2, B4GALT1, MAP4K4, NDUFB1, PIGB, SULT1C2, SNRPG, GBP1, TTR, MAP3K8, COPS2, AIM2, TUBB2B,
MAFB, INSL3, CDA, RNF115, DLX5, DAAM1, KIF5B, CD46, AFF4, EGR1, SOX11, LYRM4, TUT7, SERPINB8, MARCHF6, HINT1, HTR2B, IFI35, SSR2, NLRP1, CGA, ZMPSTE24, KDM5A, HSPB1, OAS1
